CPC007 VCAP 6H-BRD-K83194053-10.0
Homo sapiens, Enrichr library LINCS L1000 Chem Pert

Set type: genes differentially expressed after treatment with a drug or compound
Resource: https://clue.io/

Up-regulated or higher (10):
- ARHGAP11A (Rho GTPase activating protein 11A)
- CDC14B (cell division cycle 14B)
- EIF3K (eukaryotic translation initiation factor 3 subunit K)
- ENPP1 (ectonucleotide pyrophosphatase/phosphodiesterase 1)
- FAM53B (family with sequence similarity 53 member B)
- IGFBP1 (insulin like growth factor binding protein 1)
- MRPL19 (mitochondrial ribosomal protein L19)
- NPY4R (neuropeptide Y receptor Y4)
- PNLIPRP2 (pancreatic lipase related protein 2 (gene/pseudogene))
- SMNDC1 (survival motor neuron domain containing 1)

Down-regulated or lower (16):
ANP32A ASB8 ASGR1 BABAM2 BAD CALM1 CRYGA CRYGB CRYGC GAP43 HOXA2 KIF5C MLEC NUP93 RFPL2 TUBB6
